Organism: Homo sapiens
Source: Enrichr library LINCS L1000 Chem Pert
Set type: genes differentially expressed after treatment with a drug or compound
Resource: https://clue.io/

Up-regulated or higher (215):
MCOLN1, SLC17A7, ECEL1, TBC1D9B, CS, CNOT1, CACNA1D, COL1A1, PLS1, BBX, CBFA2T2, SMYD3, GP9, AURKA, ELAC2, ATP6V0A1, ADAM23, CASQ2, GRM1, C11orf71, VWA7, FBXO24, PRPF18, ARHGAP28, GTF2E2,
WWC2, NOP14-AS1, PROM1, CLASP2, MAP2K2, CACNA1F, ABCC3, MEIS3P1, ENSA, DST, HTR3A, RELB, GRK6, ABCC6, IGF1R, ZNF492, EN2, CPNE6, ZXDC, ELP4, FRS2, PTPRF, NOTCH1, CTNNA1, ADAM17,
ABCD3, COPS7B, APBB2, CCND2, RAB3GAP2, MIA2, FAS, ARG1, APOOL, GDF10, CYP39A1, ZWINT, ETV2, BCL6, ADCYAP1, KAT8, ZC3H7B, CCKBR, PID1, CLPX, APLP1, ARMC6, CRH, HIGD1B, PAGR1,
ANGPTL2, CAPRIN1, RIPOR1, LHCGR, GUCY1B2, ZWILCH, FBXL14, ARHGEF18, CEP57, SMC1A, HTR5A, DPM2, CCNA2, LIMCH1, HAB1, RMC1, PPP1R3D, ZNF83, DR1, CHERP, ITGA2, COPS8, EI24, CCT6A, CA5BP1,
ZNF821, IFT122, MBNL2, EDEM3, BAX, CDS2, DYRK2, DKFZP434A062, NEU2, PDGFRA, GHR, SNX6, BTD, DSG2, DCTD, LST1, CDKN2A, CNPPD1, FCGR2C, PNP, PTGES, DHRS12, CA12, NCR3, SPP1,
VAMP2, KCNF1, ARHGDIA, HLA-F-AS1, MRPL12, PTK2B, ZNF862, ALDH3A2, MPIG6B, CLCN7, ABCF3, CHIT1, PPP6R1, ZSWIM1, GADD45A, MEAK7, GNAI3, FSHB, ABL1, C2CD2L, ZXDB, BAP1, DMTN, NPM1, MTMR7,
CDK10, UTP14A, ACAA2, DAPK1, ADAM22, CFAP45, BCL7C, CCDC144A, PTN, BEST2, PATJ, CLU, MCUR1, CFH, CRISP1, RAD50, CDKN2D, ERAL1, ZNF91, ANP32A, TDRD3, ITGB4, CAMK2B, DXO, PKP3,
GUCY1B1, SERPINA6, GTF2H3, RC3H2, C2CD3, CARD8, FSHR, DTL, L1CAM, TANC2, CXCL11, BHMT2, GSC2, CD44, LIG3, NAXD, TIMP2, CXCL10, BNIP3, EIF3B, CNTNAP2, ATP6V0A2, TCP10L3, DDX52, PTPRC,
GALR2, CLDND1, APLNR, AMDHD2, AKR1C2, CEP68, COPZ1, CCNA1, TAF1A, VCAM1, HMGXB4, NBR1, APOE, POU3F2, GNG12

Down-regulated or lower (200):
AARSD1, AASDHPPT, ACTR2, ACTR5, ADAM5, ADCY1, ADCY2, ADD3, ADGRE3, ADSL, AFF1, AGER, AGK, AGXT, AKAP13, ALDOC, ALPK1, AMD1, APAF1, APOBEC3G, APPBP2, ARAP2, ARHGAP25, ARHGAP35, ARID4B,
ARL6IP4, ASAH1, ASB1, ASB8, ASMT, ATG2B, ATP2A3, ATP2C1, ATP6V1D, ATP9A, B3GALT1, BABAM2, BCLAF1, BCR, BLCAP, BLK, BMP5, BMP7, BRD4, BSPRY, BTN3A1, C2, CABIN1, CACNG2, CALM1,
CAP2, CAPZB, CASP10, CASP3, CCDC93, CCHCR1, CCL5, CCNH, CCNT2, CD207, CD244, CD3G, CD4, CD44, CD47, CD7, CD80, CDC14A, CDKL5, CEP57, CEP83, CES3, CGA, CHD3, CHD7,
CHL1, CHRNA4, CHRNG, CLCA1, CLEC4M, CLTB, CNOT7, COA1, COBLL1, COL5A1, COPB2, CROCC, CRYZ, CTNND1, CTRL, CTSD, CYP1A1, DAXX, DBP, DCAF7, DDX43, DEGS1, DGCR6L, DIMT1, DMP1,
DNAJA2, DNAJC4, DSP, DUSP10, DUSP3, DUSP4, DVL2, EBP, EDA, EFCAB14, EHMT1, EIF1, ELK4, ELMO1, EPS8L3, FAM13A, FBLN2, FBRS, FBXO11, FERMT2, FGFR2, FKBP1A, FRMPD1, FRZB, FUBP1,
GABRR2, GCNT1, GFI1B, GGCX, GLOD4, GMIP, GPR161, GPR25, GTF2A2, GUCY1A2, HLA-DMA, HLA-DRA, HMG20B, HOOK1, HOXD10, HR44, JADE2, JMJD6, JPT2, KNG1, LINC00652, LINC01565, LSR, MACF1, MNAT1,
MOG, MSH6, MYL9, NALF2, NOSIP, NPAS2, NR3C1, NUSAP1, OXCT1, PCM1, PHGDH, PIGB, PLK1, POLD4, POLR1HASP, POP4, PSME2, PXMP2, RAB3GAP1, RECK, RFX5, SHB, SLC25A46, SLF2, SMNDC1,
STAT5B, TAF6, TCERG1, TENT5A, TIMM17B, TMCO1, TOP2A, TRAPPC6A, UBE2L6, USP14, UTP25, WIPF2, ZMYM2, ZNF839, ZNF84, ZNF93, ZNHIT1, ZNRF4, ZP2, ZPBP, ZRSR2, ZSCAN12, ZSCAN16, ZYX, ZZEF1

Set: CPC019 MCF7 24H-trichostatin a-10.0
